Organism: Homo sapiens
Source: Enrichr library LINCS L1000 Chem Pert Consensus Sigs
Set type: genes differentially expressed after treatment with a drug or compound
Resource: https://maayanlab.cloud/sigcom-lincs/#/Download

Up-regulated or higher (248):
COL3A1, EREG, LMO4, BCAT1, PLA2G2A, IVNS1ABP, LRIF1, RDX, EIF1AY, MED6, SUMO3, SLC2A3, MUC1, DDX21, TMEM50B, DMAC2L, HK2, MARCKS, B4GALT4, LAMTOR3, PBX1, TNFAIP6, ENPP1, PEG3, MXRA5,
ARL2BP, GNA13, HLTF, RBM47, ID3, TRIM29, PECR, ANXA6, PTX3, POSTN, EZR, PEBP1, RBP1, TF, TOMM20, RIOX2, ACOT9, CLIC1, MT1F, SCGB1D2, MUC16, SNRPB, TLK1, IL10RB, KDSR,
NTRK2, CHEK1, THBS2, ANXA3, SERPINE2, FERMT1, AK4, ADD3, SPARC, SLC2A10, CCT8, CXCL8, GFAP, ADK, PPIF, B3GNT2, CCDC90B, CDH2, REEP5, STEAP1, S100A2, MRPS33, MGST3, TSPAN1, KRT19,
RFWD3, GTPBP8, ACTA2, ABHD6, RBM34, EXOSC9, NAMPT, DDHD2, PLGRKT, TPM4, CHIT1, SCGB2A2, GALNT12, ARPC5, HMGCS2, CLEC11A, CES1, PLPBP, GRAMD1C, DLD, IGFBP5, KRT5, TMEM38B, SRGN, ANXA1,
IFIT1, NEBL, ATF3, ADGRG2, SAT1, MRPL42, FABP1, TNIP1, CAMK2N1, EIF3F, KIFAP3, F2RL1, FGFR3, GABRP, HES1, CLDN8, DIRAS3, CRYZL1, KRT81, GSTO1, RAB21, NFATC3, PIP, CD59, KLF6,
F2R, DOK5, PHACTR4, S100P, CFAP298, DPYSL3, AKR7A2, BTG3, RPL39L, DIO2, PCOLCE2, ZNF226, INAVA, MEF2C, CDC42, COL5A1, MRPL39, ERAP2, ANOS1, NPR3, IFI44, CRIP1, CXCL2, RPL35, CXCL3,
DNAJB9, ADH5, RAB11FIP1, ISG15, E2F2, IRF6, ITM2C, SERPINB5, MLF1, DKK1, HSD11B2, SULT1A1, SELENOP, CCN1, DONSON, HIGD1A, ABCC5, CHMP2B, RBBP8, FAM162A, HERC5, MT1X, DHRS3, THY1, COL5A2,
MGAM, KLF4, CALM3, EAPP, KRT23, UAP1, DHTKD1, PPA1, GSTP1, SNX5, XRCC5, GALNT6, FDX1, TACC1, PLAUR, PCNA, SLC26A3, AK1, YEATS4, CDK14, RBM3, UBE2G2, RELB, FAM107A, KRT17,
VPS37B, GSTA1, SKA1, RAP1B, EIF3I, SIK1, KIF3B, ACAT1, CA2, KIF14, SET, HSP90AA1, IFT25, FKBP14, EFHD1, DNAJB1, HMGN1, PADI2, PER2, LSM1, CLIC3, TSNAX, MIS18A, VPS35, RPS5,
U2AF1, ID4, RHOC, DEFB1, CCN2, NUP37, IGFBP4, ARG1, RCAN1, AREG, SLC7A11, DKK2, PGAM1, CTSS, MAGT1, COX4I1, CEACAM5, HSPD1, FABP7, SLC27A2, LAP3, LMO2, CTSV

Down-regulated or lower (244):
JCHAIN MAOB PTPRE GPC4 STMN2 FBN2 C2CD2 EDRF1 SMC1A TGFBI FZD2 DMXL2 COL18A1 PDZK1IP1 SDC3 GALNT14 RXRA CAMK2B ZSWIM8 LPCAT1 NOTCH1 MAF DNAJC12 IL7R DERA
TRIB3 TTC39A IMPA2 PRUNE2 KLK2 LONP1 FIS1 SPON1 MTRR PLCB1 RNF167 CREB1 ABCC3 HSPG2 ST3GAL5 GABRE MMP7 SMAD1 PIEZO2 SFTPB CPA3 TIMP1 PRF1 ARID4B SLC3A1
GZMK CDIPT NCAM1 PHLDA2 SHROOM2 TNFAIP8 KCNS3 PITPNC1 TGFA PCMTD2 PROS1 LEF1 ATP1A2 PLEKHA5 LUC7L3 ACSL1 CNPY2 AGRN DDAH1 CD44 PROCR AKR1C3 KCNK3 AQP3 SFTPC
LYST FN1 CAPN6 TAC1 STK26 NAA16 TFPI SORBS1 PRSS8 EFNA5 CHRDL1 OSBPL10 TARP COL21A1 AMIGO2 PPP1R3C RNF115 KIAA0930 CD302 PEG10 TRIO CARD10 KANK2 DES FLRT3
DST EPB41L3 TENT5A MME PPARD LPIN1 GPATCH8 ARHGEF4 ICE1 CUX1 ECHDC2 PDHX ARG2 TMEM131 FRY PIK3C2B SEMA6A ACADVL GEM MAOA TENM1 REG1A ABCC10 MET MED13
GPX3 MYBL1 HMG20B SYT1 NVL EPS8 PLN GPER1 MAPKAPK2 LIMCH1 ALOX5 ADRB2 TPM2 CDC25B NRXN3 EEF1A2 BIRC7 MPRIP DGKZ MYOF NRIP1 DCHS1 LGR5 THSD7A TNFRSF1A
SNAP25 TGM2 TENT4A SEMA4C ATXN7 GPNMB DPP4 EFR3A SVIL RGS5 SLC75A1 GRIA2 DOCK9 LMO3 QPCT PHACTR2 RBPMS TLR4 TUBB6 HOOK2 SCUBE2 LDOC1 TMEM147 TNC RAMP1
SERINC5 CX3CR1 CFB ISL1 SHB ADCY9 NPY1R MEIS2 STC1 CPSF1 BRD4 BNC2 REG3A ZNF146 MPDZ MTCL1 EXT1 DNAJA3 NCOA2 HMOX1 MICAL2 ITGA3 SLC34A2 AHNAK2 ANKRD10
SRRT IGFBP6 PJA1 PLXND1 SFTPA2 CHST2 SGCB POLR2I DDX3X FAM13B ARMCX1 FOXO1 PDZRN3 PIEZO1 CACNA2D2 KAT2B ATP13A1 KIF5B COL4A5 MACF1 SERPINA1 LPAR6 SPON2 ASPH C4BPA
NXN TES PGGHG DCLK1 ADO RET HSPB8 THAP11 FEM1B CD320 CSF1R TNS1 SMTN PCP4 COL4A6 LTBR GDF15 PTPRM ARHGAP29

Set: Darunavir
